Organism: Homo sapiens
Source: Harmonizome dataset Tahoe Therapeutics Tahoe 100M Perturbation Atlas
Set type: drug perturbation
Association: gene-drug perturbation associations by differential expression of gene following drug perturbation
Measurement: gene expression by RNA-seq

Increased expression (100):
PTMA, TMSB10, RHOA, EREG, TPT1, ZFAND3, MYO5B, EPS8, WAC, ANKRD11, CEACAM5, RNF145, KLF6, S100A6, MDM2, EZR, GRB10, PARD3, CTNNB1, ALCAM, RTN4, ITGA6, YWHAZ, RAP1B, HSP90AA1,
RPL35A, RAB1A, MYH9, XPO1, TFG, VEGFA, PCCA, MAP4, PTBP3, FNBP1L, CTNNA1, KDM3A, DYRK1A, NUP58, DHX15, GFPT1, MAP3K20, TFF1, CTNND1, RAB3GAP1, RHOB, WDR43, RPL23, KLF7, SVIL,
RYBP, COPA, GARS1, ABI1, KDM6A, RPL34, GAREM1, FXR1, PDCD6IP, PSMD14, NCKAP1, MMAB, EXT1, PELI1, ELF3, APBB2, ESRP1, NUPR1, SOX4, CCNL1, HNRNPA2B1, RBM39, SLMAP, RPL3, GPCPD1,
TMSB4X, CNOT1, TSC22D2, CLIC4, ANKRD10, TPI1, YTHDC1, SLC25A36, H2AC6, ADAM17, PSME4, RALGPS2, DNAJC1, SREK1, DDIT4, HELZ, ADAM9, CLDN12, MIER1, PUM1, B4GALT5, PUM2, CSDE1, PPP1R15A, NUCKS1

Decreased expression (100):
FAT1, CEMIP, HSP90B1, TNS4, SLC12A2, ANTXR2, ATP1B1, GAPDH, CADPS, GPRC5A, FLNB, RNF43, ASPH, SLC7A11, NALF1, KDM7A, H1-0, GREB1L, LOC112694756, CANX, SMYD3, ACTN4, NPSR1, ONECUT3, LRCH1,
TMTC2, TGFBR2, PPARG, KDM4C, ITGA2, ITGB4, EHBP1, ANK3, BTBD9, PHLDA1, MBD5, MAML2, SHB, TBC1D5, GBE1, NFIA, MGAT5, HSD17B12, MON2, MPRIP, SPRED1, LDHA, ST3GAL1, KLF3, FERMT1,
AKAP9, TAS2R14, GRIN2B, FHIT, BACE2, METTL15, SHROOM3, MICAL2, PCDHB16, SPON1, CDC42BPA, SCD, TRIM2, PKP2, LRBA, EFNB2, BCKDHB, WWC1, ANKRD17, MLEC, RRBP1, EPHA2, SERINC5, CCSER1, SAMD5,
PDE4D, SCFD1, PRELID2, SEC31A, PATJ, TTC3, SNTB1, UBR3, AP3B1, ZNF638, MAML3, SPTBN1, MYO1E, POLR2A, KIAA0040, NRXN3, CHD9, RNF217, NOSTRIN, USO1, FOS, RHPN2, PIGR, MLLT3, TBC1D22A

Set: Pitavastatin (Calcium)_LS 180
Pitavastatin (Calcium) perturbation in LS 180 cell line (Tahoe Therapeutics)
